14d PAP
Rattus norvegicus, Enrichr library TG GATES 2020

Set type: genes differentially expressed in rat or human cells and tissues after a compound
Resource: https://toxico.nibiohn.go.jp/english/

Genes (133):
Hacl1, Jade1, Klf9, Lpin1, Fam180a, Herpud1, Cstpp1, Sds, Tsc22d1, Pip4p2, Slc34a2, Tprn, Ip6k2, Rin2, Myo7b, L3mbtl3, Trim47, Hyls1, Slc6a6, Gse1, Rpp38, Sox7, Rarb, Rnf125, Spring1,
Dimt1, Glyatl2, Mmp14, Serpine2, Ugt2b1, Sqle, Pde12, Hs2st1, Dock11, Foxa3, Dapk1, LOC100912602, Nabp1, Elovl6, Ccdc71, Dyrk2, Dhfr, Fgf21, Zfp90, Plin2, Gria3, Prxl2a, Thoc5, Efna5, Mbp,
Adam6, Prune2, Usp2, Trib3, Kcnk5, Irs3, Aldh1b1, Ca2, Ddhd1, Paqr9, Prox1, Bcl6, Rgs4, Dbr1, Hmgcr, Qrich1, Ednra, Cirbp, Hspb1, Junb, Mdfic, Ccnl2, Arhgef26, Ipo11, Stard13,
Zfp189, Tom1l2, Ticam1, Trak1, Fam111a, Pdp2, Tbx3, Xiap, Srd5a1, Gfra3, Zfp207, Stac3, Lurap1l, Cyp51, Idi1, RPS4L, Rec114, Ces1d, Eva1a, LOC102555400, Hsd3b7, Spice1, Nfkbiz, Aox1, Satb2,
Klf10, Hes1, Pot1, Ccdc120, R3hdm2, Birc2, Fam89a, Resp18, Tsku, RT1-Ba, Dguok, Egr1, Il33, Kank2, MUP8, Pla2g12a, Pde4b, Cwc25, Lox, Klf3, Cisd2, Frg1, Ahctf1, Tnfaip2, Hsd17b7,
Galc, Alas1, Scaf1, Fer1l5, Phgdh, Spink1, Trim65, Tle1
